Organism: Homo sapiens
Source: Harmonizome dataset CM4AI KOLF21J CRISPRi Gene Perturbation Atlas
Set type: gene perturbation
Association: gene-gene perturbation associations by differential expression of gene A following perturbation of gene B
Measurement: gene expression by RNA-seq

Increased expression (239):
IZUMO3, AIFM3, DSG3, GFAP, MANSC4, MSC, LRG1, ASB14, FNDC7, TUBB8, KCNMB1, FOXR1, LRRC55, PRICKLE4, TXNDC8, RAX, EPPIN, UPB1, PCDHGB3, TBX15, RASSF10, PPP1R1B, GJB3, FLI1, REN,
C11orf87, NPIPA7, LRRC63, CRYGN, STOML1, PTK6, OXT, PRDM12, SPX, NMUR1, SPON2, OCSTAMP, TTPA, BIRC3, POSTN, GADL1, BSX, GUCY2D, HCST, TDRD6, MROH2B, TMPRSS7, ZNF324B, ZNF804A, SPMIP2,
CFAP65, RAX2, ZNF524, TCERG1L, TBC1D3B, WNT16, ABO, ARL14EPL, PABPC1L2A, TAS1R1, ASDURF, CCDC198, SMIM47, MAP3K4-AS1, SPMIP8, C1orf202, LOC124902436, H4C14, SMIM31, SERTM2, PEAK3, CPLANE2, BLNK, OVOL1, CDKN2A,
IL15RA, RS1, OR2A5, NKX3-1, FABP9, MS4A6E, PLVAP, FER1L6, FOLR1, PLEKHG7, RHOXF2, TLE6, EXOC3L4, PRR4, TBX6, HSPB6, OR2A12, SCRT2, NPIPB9, HPR, NXPE1, SPMIP9, PDE6C, TIGD3, FBXO40,
CATIP, KCNC2, KRT15, KLK14, P2RX6, PMP2, STAB1, TTC16, CHRFAM7A, SLC24A5, SHOX, FZD1, UTS2R, ECM1, FIGLA, IL12A, RORC, VWA3B, PCDHGB1, LAIR1, CLDN34, ZDHHC11B, S100A14, KCNS1, TDRD10,
KAZALD1, LRRIQ3, EDN1, F2RL2, SPTBN5, NACA2, PLA2G4B, FAM177B, TMEM132D, KCNK7, KRTAP5-11, IGFBP7, STMND1, RIIAD1, LMX1B, WNK4, PASD1, OTP, SERPINB8, RASA4, CCNI2, KCNK13, EDN2, ALDH1A1, PLA2G10,
GJC2, CNDP1, FGF7, ZNF831, SLC17A6, HOXB1, NRSN1, C1orf105, PIK3R6, PTHLH, FGF18, PLAC8, DAW1, BCAS1, CD8B, MESP1, REEP1, GPHA2, ABCD1, CYP2D6, LOXHD1, MSLN, NELL1, PADI2, RGR,
PPP1R3G, NPAS4, PCDHB16, SCAND3, ADGRB2, TTLL11, PTPRN, GCC1, CLPSL2, ZNF492, GLYCTK, SPDYE10, NAGPA, ZNF181, ZFP28, RPL32, DTWD1, OTUD1, SELENOV, TYMS, MANEAL, OR2AG2, PIRT, WIPF1, SERGEF,
PEBP4, REEP6, FAAP24, SLC15A2, EI24, MASTL, PRKCI, BORA, ENO3, LRRTM1, RTP1, MOSMO, FRRS1, SMG5, SFXN2, DSP, IFT25, ADAMTS7, ACSBG1, GRAMD1B, NDUFB1, IL34, UBE2D2, NEBL, MIB1,
ABCD4, RPS28, KCNK12, ZGRF1, TSPAN3, LAMC3, DSN1, MOB3B, MACROH2A2, LDB2, EPHB2, HEY2, TRIM62, RAB7A

Decreased expression (101):
ADGRG5 SOD3 ISOC2 BMP8A C2 ADAM11 TPH1 MAFA SGSH TOMM40L CMTM2 SCART1 ARHGAP27 RENBP TWIST2 FGF8 OVCH2 TRPC5OS TEX101 TAS2R30 HCRTR2 TNFSF13 ABCC2 TMPRSS11D GDF5
ACSBG2 MYORG H3C4 ITGAM LRRC3 CFAP144 SOX15 PEX11G NGEF ELOVL2 DENND2D CTSK CCNB1IP1 RBMX2 YBEY APOLTP PMS2 RELT MICAL2 SLC43A3 GLP1R KLHDC8B UBR1 MRFAP1 TGFB1I1
ZDHHC6 TRMU UBE2L6 LMTK1 C1orf116 PAPPA2 SPAG9 TSC22D4 ZNF563 TCEAL1 PTCHD4 SRSF7 VEGFA SEC23B KCNH2 BAIAP2 GSR LASP1NB OXLD1 POP1 CHST13 SPINK8 GALNT14 ZNF442 TMEM35B
TUBA8 IL6R AFAP1L1 DENND11 RHEBL1 KLRB1 SHLD3 SLC14A2 NME9 COL1A2 ZNF230 IQCC TMEM39A RNF43 CROCC CAMSAP2 MAGI2 LRP2 RGS17 CPS1 PRPF18 MOB1B LRRC37B ATP5MK ENAH
ZNFX1

Gene set: SPRTN
SprT-like N-terminal domain. The protein encoded by this gene may play a role in DNA repair during replication of damaged DNA. This protein recruits valosin containing protein (p97) to stalled DNA replication forks where it may prevent excessive translesional DNA synthesis and limit the number of DNA-damage induced mutations. It may also be involved in replication-related G2/M-checkpoint regulation. Deficiency of a similar protein in mouse causes chromosomal instability and progeroid phenotypes. Mutations in this gene have been associated with Ruijs-Aalfs syndrome (RJALS). Alternatively spliced transcript variants have been identified. [provided by RefSeq, Mar 2015] (NCBI Entrez Gene Database, 83932)
